Gene set: CPC006 THP1 6H-zm 336372-102.71
Species: Homo sapiens
Database: Enrichr library LINCS L1000 Chem Pert
Set type: genes differentially expressed after treatment with a drug or compound
Resource: https://clue.io/

Up-regulated or higher (92):
AAK1 ABI2 ADD3 AGK ALDH18A1 ALOX5AP ANKRA2 APEH APMAP APOBEC3B ARFGAP1 ARHGEF3 ARID1A ASS1 ATP11B ATP6V0E1 BIN3 BTF3P11 C2CD5 C5 CA14 CAPG CBLL1 CCDC22 CCND2
CD33 CD7 CDC14B CDV3 CFAP68 CHAC1 CHCHD7 CHPF2 CLEC4A CPNE6 CUL4B CYP1A2 CYP4A11 DECR2 DKFZP434A062 DLGAP2 DNMT1 DNTTIP2 DPT ECH1 ENDOU ENPP1 FAM120A FAM131B FKBP14
FOXC2 GBX2 GHITM GRK6 HIP1R HK1 HLA-DRA HLF HTR3A HUS1 ICAM2 IL6ST ITGA8 KCNN4 KLHL26 MGRN1 NOSIP NPBWR2 ODR4 OXA1L PLSCR4 PPEF2 PROM1 PRR14L PWP1
RAD50 SLC27A3 TAF1A TATDN2 TBC1D1 TMEM230 TXNRD1 WASHC3 WSB1 ZNF821 ZNF83 ZNF839 ZNF93 ZNHIT1 ZNRF4 ZP2 ZRSR2

Down-regulated or lower (54):
NMT1 SLC2A6 CAPZA1 C11orf71 DDX18 IGFBP3 NIPSNAP1 HSPA1A ZNF451 ATXN7L1 ZNF148 IKBKB CEP135 ATRX SPDL1 DIPK2B PLSCR1 BPESC1 AKR1C1 ARTN ACSBG1 RRP1B IL13RA1 DGCR6L APBB2
CAD BICD2 IFRD1 ADK BDH2 ABHD2 GATA3 CTBS ARHGAP25 GM2A CHPT1 BRAP CCHCR1 RFC2 PPID DCTD ATF7IP ARFRP1 AOX1 BAZ2A ABCF1 BCR ADM CCL5 ARHGAP28
LARP1 CCDC92 NUDT21 ADAMTS8
